Gene list: trichostatin A-6820
Species: Homo sapiens
Database: Harmonizome dataset CMAP Signatures of Differentially Expressed Genes for Small Molecules
Set type: small molecule perturbation
Association: gene-small molecule associations by differential expression of gene following small molecule perturbation
Measurement: gene expression by microarray

Increased expression (99):
- HYAL1 (hyaluronidase 1)
- ELOVL4 (ELOVL fatty acid elongase 4)
- ITM2C (integral membrane protein 2C)
- TUFT1 (tuftelin 1)
- AKAP12 (A-kinase anchoring protein 12)
- RUNDC3B (RUN domain containing 3B)
- SAT1 (spermidine/spermine N1-acetyltransferase 1)
- MAPK14 (mitogen-activated protein kinase 14)
- PSMB9 (proteasome 20S subunit beta 9)
- AHNAK2 (AHNAK nucleoprotein 2)
- CCNA1 (cyclin A1)
- SERPINB9 (serpin family B member 9)
- GTF2B (general transcription factor IIB)
- ATOSB (atos homolog B)
- ZCCHC24 (zinc finger CCHC-type containing 24)
- ZBTB18 (zinc finger and BTB domain containing 18)
- SYT11 (synaptotagmin 11)
- CORO1A (coronin 1A)
- OTULINL (OTU deubiquitinase with linear linkage specificity like)
- WDR19 (WD repeat domain 19)
- PIK3CD (phosphatidylinositol-4,5-bisphosphate 3-kinase catalytic subunit delta)
- PLLP (plasmolipin)
- HEY1 (hes related family bHLH transcription factor with YRPW motif 1)
- SLC17A7 (solute carrier family 17 member 7)
- HSD17B11 (hydroxysteroid 17-beta dehydrogenase 11)
- ANG (angiogenin)
- TRIM36 (tripartite motif containing 36)
- DNAJC6 (DnaJ heat shock protein family (Hsp40) member C6)
- GEM (GTP binding protein overexpressed in skeletal muscle)
- SLC30A3 (solute carrier family 30 member 3)
- PBXIP1 (PBX homeobox interacting protein 1)
- LIMA1 (LIM domain and actin binding 1)
- CXCR4 (C-X-C motif chemokine receptor 4)
- SERPINI1 (serpin family I member 1)
- ADD3 (adducin 3)
- GRAMD1C (GRAM domain containing 1C)
- RAB3B (RAB3B, member RAS oncogene family)
- TBXA2R (thromboxane A2 receptor)
- ADM (adrenomedullin)
- CYP46A1 (cytochrome P450 family 46 subfamily A member 1)
- WIPI1 (WD repeat domain, phosphoinositide interacting 1)
- FSCN1 (fascin actin-bundling protein 1)
- PADI3 (peptidyl arginine deiminase 3)
- CLGN (calmegin)
- PDE4DIP (phosphodiesterase 4D interacting protein)
- DHRS2 (dehydrogenase/reductase 2)
- SH3GL3 (SH3 domain containing GRB2 like 3, endophilin A3)
- DNAI7 (dynein axonemal intermediate chain 7)
- SIRT4 (sirtuin 4)
- RGL1 (ral guanine nucleotide dissociation stimulator like 1)
- RGCC (regulator of cell cycle)
- ULBP2 (UL16 binding protein 2)
- ZNF204P (zinc finger protein 204, pseudogene)
- MCOLN1 (mucolipin TRP cation channel 1)
- EPOR (erythropoietin receptor)
- CCN2 (cellular communication network factor 2)
- SERPINB5 (serpin family B member 5)
- MLF1 (myeloid leukemia factor 1)
- ZNF10 (zinc finger protein 10)
- IL1RAP (interleukin 1 receptor accessory protein)
- CCDC68 (coiled-coil domain containing 68)
- TIMP3 (TIMP metallopeptidase inhibitor 3)
- ELL2 (elongation factor for RNA polymerase II 2)
- PRPH (peripherin)
- RPL3L (ribosomal protein L3 like)
- ARMCX2 (armadillo repeat containing X-linked 2)
- RPS6KA5 (ribosomal protein S6 kinase A5)
- CDKN2D (cyclin dependent kinase inhibitor 2D)
- RAI2 (retinoic acid induced 2)
- GLDC (glycine decarboxylase)
- ACSBG1 (acyl-CoA synthetase bubblegum family member 1)
- CXADR (CXADR cell adhesion molecule)
- STON1 (stonin 1)
- MAPRE2 (microtubule associated protein RP/EB family member 2)
- ST3GAL5 (ST3 beta-galactoside alpha-2,3-sialyltransferase 5)
- CRISPLD2 (cysteine rich secretory protein LCCL domain containing 2)
- RTN2 (reticulon 2)
- NEAT1 (nuclear paraspeckle assembly transcript 1)
- SYBU (syntabulin)
- EFNB3 (ephrin B3)
- DNAJB4 (DnaJ heat shock protein family (Hsp40) member B4)
- NAP1L3 (nucleosome assembly protein 1 like 3)
- FKBP1B (FKBP prolyl isomerase 1B)
- TXNIP (thioredoxin interacting protein)
- DNAJC12 (DnaJ heat shock protein family (Hsp40) member C12)
- MAP1B (microtubule associated protein 1B)
- NXN (nucleoredoxin)
- RND1 (Rho family GTPase 1)
- SORBS1 (sorbin and SH3 domain containing 1)
- CYLD (CYLD lysine 63 deubiquitinase)
- BEX4 (brain expressed X-linked 4)
- RGS2 (regulator of G protein signaling 2)
- CEP112 (centrosomal protein 112)
- GLRX (glutaredoxin)
- EFNA3 (ephrin A3)
- SELENOP (selenoprotein P)
- FYN (FYN proto-oncogene, Src family tyrosine kinase)
- ALDOC (aldolase, fructose-bisphosphate C)
- ZDHHC11 (zDHHC palmitoyltransferase 11)

Decreased expression (100):
ACKR3 ADGRA3 ADNP ALG12 ANKRD40 AP5S1 ARHGEF16 ARHGEF5 BANP BRINP3 CAPN15 CASD1 CBFA2T3 CCND1 CDC50B CDT1 COA7 COIL CTCF CYP26A1 DEAF1 DKK1 EGR3 EVPL EXOSC10
FAM30A FJX1 FOXC1 GABPB1 GATA3 GPRC5C GRWD1 GTF2IRD1 HOXC11 IL15RA INHBB IRS1 IRX5 KAT2A KAT6B KCNN4 KEAP1 LMNB1 LPAR2 LY6G5C MCM9 MEPCE MICALL1 MSL1 MYC
MYD88 NACC2 NFKB1 NRIP1 P2RY6 PCNT PHLDA3 PLK1 POGK PPP4R3B PPRC1 PRNP PTPN9 RASGRP1 SEMA4C SENP6 SETD1B SFMBT1 SLC25A38 SLC35F2 SMYD5 SNHG20 SREK1 SRSF4 STBD1
STC2 TBL1XR1 TGFBRAP1 TLCD3A TMEM223 TMEM268 TNS3 TOE1 TPTE TRIB3 TRIM16 TRIM8 TSKU UBXN8 VRK2 XBP1 ZBED1 ZBED5 ZIC1 ZNF282 ZNF33B ZNF408 ZNF692 ZNF787 ZNHIT2
